Gene set: Ivabradine (hydrochloride)_NCI-H2122
Species: Homo sapiens
Database: Harmonizome dataset Tahoe Therapeutics Tahoe 100M Perturbation Atlas
Description: Ivabradine (hydrochloride) perturbation in NCI-H2122 cell line (Tahoe Therapeutics)
Set type: drug perturbation
Association: gene-drug perturbation associations by differential expression of gene following drug perturbation
Measurement: gene expression by RNA-seq

Increased expression (100):
AKAP12, HSP90B1, PDE4D, ERO1A, MCL1, FTH1, PPFIBP1, ATP13A3, CD55, PTPN12, MXI1, SPAG9, PPP1R12B, USP9X, UBR5, SBF2, NKD1, SETD5, GAPDH, NFAT5, ITGB1, GOLGA4, PPP1R12A, DLC1, FAM13A,
LOC112694756, FLNB, KDM6A, STRN3, EFNA5, EEF2, FNIP1, PTBP3, S100P, WAC, RAB1A, VMP1, ELL2, RABGEF1, KDM2A, ITGB4, TCF25, RPL26, RUNX1, FHIP1A, BTAF1, AKAP9, ZFAND3, NDRG1, IGFBP3,
KRT17, P4HB, RPL37A, PNISR, FBXW7, S100A6, NAMPT, PRRC2C, HSP90AB1, HOOK2, PCBP2, HECTD1, IGF2BP2, HELZ, ITGA6, PHLDA1, DSCAM, MDM2, BPTF, ERC2, FTL, INTS6, NIPBL, RB1CC1, NCOA3,
AGAP1, MYH9, FMNL2, MGAT5, SDCBP2, PDIA6, HNRNPC, PLAUR, NF1, CHD1L, ABI1, CCND1, ANKHD1, STC1, ZNF292, LRBA, HDLBP, PTGES2, SF3B1, YWHAB, ATP1B1, RPS24, RNF19A, PICALM, CSNK1A1

Decreased expression (100):
- FN1 (fibronectin 1)
- MMAB (metabolism of cobalamin associated B)
- EGFR (epidermal growth factor receptor)
- SLTM (SAFB like transcription modulator)
- DPYD (dihydropyrimidine dehydrogenase)
- MT2A (metallothionein 2A)
- ZC3HAV1 (zinc finger CCCH-type containing, antiviral 1)
- TMEM165 (transmembrane protein 165)
- CD44 (CD44 molecule (IN blood group))
- LMO7 (LIM domain 7)
- B2M (beta-2-microglobulin)
- SGIP1 (SH3GL interacting endocytic adaptor 1)
- MARCHF6 (membrane associated ring-CH-type finger 6)
- VIM (vimentin)
- SMYD3 (SET and MYND domain containing 3)
- EXT1 (exostosin glycosyltransferase 1)
- KANSL1 (KAT8 regulatory NSL complex subunit 1)
- TRIO (trio Rho guanine nucleotide exchange factor)
- METTL15 (methyltransferase 15, mitochondrial 12S rRNA N4-cytidine)
- AK1 (adenylate kinase 1)
- ENO1 (enolase 1)
- TM4SF1 (transmembrane 4 L six family member 1)
- NPEPPS (aminopeptidase puromycin sensitive)
- CADPS2 (calcium dependent secretion activator 2)
- ESYT2 (extended synaptotagmin 2)
- RPL19 (ribosomal protein L19)
- PEG10 (paternally expressed 10)
- PRKCA (protein kinase C alpha)
- HLA-B (major histocompatibility complex, class I, B)
- MBNL1 (muscleblind like splicing regulator 1)
- SEMA3C (semaphorin 3C)
- STAT1 (signal transducer and activator of transcription 1)
- MDGA2 (MAM domain containing glycosylphosphatidylinositol anchor 2)
- RIGI (RNA sensor RIG-I)
- SPIDR (scaffold protein involved in DNA repair)
- ANKRD11 (ankyrin repeat domain 11)
- FAF1 (Fas associated factor 1)
- INHBA (inhibin subunit beta A)
- NRG1 (neuregulin 1)
- OGA (O-GlcNAcase)
- THSD4 (thrombospondin type 1 domain containing 4)
- PLCB1 (phospholipase C beta 1)
- RHOBTB3 (Rho related BTB domain containing 3)
- ARHGAP26 (Rho GTPase activating protein 26)
- PHLDB2 (pleckstrin homology like domain family B member 2)
- NALF1 (NALCN channel auxiliary factor 1)
- WASF2 (WASP family member 2)
- AHR (aryl hydrocarbon receptor)
- TBC1D5 (TBC1 domain family member 5)
- SLC25A37 (solute carrier family 25 member 37)
- ANKRD12 (ankyrin repeat domain 12)
- PARP14 (poly(ADP-ribose) polymerase family member 14)
- SRGAP1 (SLIT-ROBO Rho GTPase activating protein 1)
- TPI1 (triosephosphate isomerase 1)
- MBNL2 (muscleblind like splicing regulator 2)
- AP3B1 (adaptor related protein complex 3 subunit beta 1)
- COL6A3 (collagen type VI alpha 3 chain)
- SASH1 (SAM and SH3 domain containing 1)
- LSM14A (LSM14A mRNA processing body assembly factor)
- GNAS (GNAS complex locus)
- HIVEP3 (HIVEP zinc finger 3)
- ARHGAP12 (Rho GTPase activating protein 12)
- ARCN1 (archain 1 coat protein complex I subunit delta)
- GPRC5A (G protein-coupled receptor class C group 5 member A)
- ETS1 (ETS proto-oncogene 1, transcription factor)
- SMURF2 (SMAD specific E3 ubiquitin protein ligase 2)
- GBE1 (1,4-alpha-glucan branching enzyme 1)
- FRMD5 (FERM domain containing 5)
- MSI2 (musashi RNA binding protein 2)
- MTUS1 (microtubule associated scaffold protein 1)
- RAD51B (RAD51 paralog B)
- DENND5B (DENN domain containing 5B)
- TXNRD1 (thioredoxin reductase 1)
- MACF1 (microtubule actin crosslinking factor 1)
- TRA2A (transformer 2 alpha homolog)
- RPS21 (ribosomal protein S21)
- PHC2 (polyhomeotic homolog 2)
- TTC3 (tetratricopeptide repeat domain 3)
- FOXJ3 (forkhead box J3)
- MAP1B (microtubule associated protein 1B)
- RNF216 (ring finger protein 216)
- OSBPL8 (oxysterol binding protein like 8)
- DOCK5 (dedicator of cytokinesis 5)
- RANBP2 (RAN binding protein 2)
- JAK1 (Janus kinase 1)
- RPL11 (ribosomal protein L11)
- RPL34 (ribosomal protein L34)
- SEC31A (SEC31 homolog A, COPII component)
- NEBL (nebulette)
- DTNA (dystrobrevin alpha)
- KTN1 (kinectin 1)
- ACTN1 (actinin alpha 1)
- SAMD4A (sterile alpha motif domain containing 4A)
- SRP54 (signal recognition particle 54)
- LRCH3 (leucine rich repeats and calponin homology domain containing 3)
- RAB3GAP1 (RAB3 GTPase activating protein catalytic subunit 1)
- SCD (stearoyl-CoA desaturase)
- PAN3 (poly(A) specific ribonuclease subunit PAN3)
- SKIC3 (SKI3 subunit of superkiller complex)
- RBM25 (RNA binding motif protein 25)
